SCAND1
Homo sapiens, Harmonizome dataset CM4AI KOLF21J CRISPRi Gene Perturbation Atlas

SCAN domain containing 1. This gene encodes a SCAN box domain-containing protein. The SCAN domain is a highly conserved, leucine-rich motif of approximately 60 aa originally found within a subfamily of zinc finger proteins. This gene belongs to a family of genes that encode an isolated SCAN domain, but no zinc finger motif. This protein binds to and may regulate the function of the transcription factor myeloid zinc finger 1B. Alternate splicing results in multiple transcript variants.[provided by RefSeq, Jan 2011] (NCBI Entrez Gene Database, 51282)

Set type: gene perturbation
Association: gene-gene perturbation associations by differential expression of gene A following perturbation of gene B
Measurement: gene expression by RNA-seq

Increased expression (236):
UBR2, MYH7B, HSD11B1, SLC2A7, PROC, HSD3B7, LY96, CFAP47, FBXL22, OR14A16, SLC22A8, OR2A12, OSGIN1, SKOR2, PRRT4, AMTN, FAM209B, BTNL8, CHST5, ALOX15, NPIPA5, IL17D, ADRA2A, TAS2R31, FAM181B,
SEMA7A, TNFRSF6B, PNMA5, MS4A4A, TRH, ADGRE1, FOXA2, RAX, TSGA13, ZEB2, SERPINA10, BSND, OR2A42, HGD, PKP1, IL22RA2, SPDYE2B, DRICH1, GIMAP4, TNIP3, CA6, SERF1A, LCN12, SHE, LRRIQ4,
HBM, IL2RG, ATOH7, MYOM3, ASPA, OR10A2, SGPP2, GJB2, APOA2, UCP3, KCNJ8, LYVE1, MT1HL1, ADH1B, MORN3, PRDM12, LOC124900192, ARID1B, MCHR1, DUSP9, SRGN, WNT16, SPATA22, TAF1L, GATA2,
FRMD4A, LTF, OTOF, TMOD4, SGO2, SLC71A1, COXFA4L2, CIMIP7, H3C13, H3C14, LHFPL7, CFAP206, SPACDR, SPATA46, PMIS2, DLK1, GPR83, LRRC70, FOXD1, IL12RB2, ARHGDIG, NDRG1, FOXL1, SIX6, TMPRSS11A,
ABCC2, ABCC9, ASNSD1, PCDHA3, CCDC13, WNT11, STARD6, ARHGAP15, CLEC17A, S100P, RASAL3, FAM186A, SLC9A3, FAM178B, LIX1, FYN, ZNF492, MYO1G, DOC2A, NOX1, LCN2, TIGD3, UGT2B17, GOLGA6A, CPA2,
TREH, TCP11X2, HSD17B8, UBQLNL, NLRC4, ERMN, PHOSPHO1, AURKA, PCDHGB1, FRRS1L, CNTF, ERICH4, OXGR1, EDN3, MAB21L2, CAGE1, EGR2, PPP1R13B, DKK1, FKBP1C, BCLAF1, EOMES, SORBS2, TTC24, CCDC178,
GCNT3, IL24, KCNA5, ZFP92, TTC16, SAMD5, UTS2R, GFRAL, CTSF, LHX2, GPR149, OPTC, PHOX2A, GOLGA6B, CELA2B, FAM9C, FUT6, STAP1, ABCD3, CENPL, C10orf90, A1CF, SOST, ADAMTS16, RAMP3,
IRX5, HEPN1, HEPACAM, CACNG3, SYS1, SLITRK3, SLC7A4, CHRFAM7A, SPHK1, LOC105378220, SERTM1, CHRNA10, GPAT2, MYL7, EPX, NLRP3, LRRFIP2, NWD1, RGN, YPEL3, CMKLR2, AMBP, FAM110D, DVL2, SHISA3,
GOLT1B, NOSIP, COL6A6, UBE4B, CCDC121, CMTM1, TBC1D30, TIMM44, MRPL27, UNC5D, SMARCE1, STEAP1, LMOD1, NGFR, SPATA17, PPDPF, IMMP2L, TTC23L, GALNTL6, RNFT2, SUPT3H, ZNF878, SDCCAG8, BCL9L, COQ9,
ABCF3, GULP1, BBS9, SLC68A1, SETD1B, DOT1L, HSF1, ECT2, ZNF568, CNBD1, DCHS2

Decreased expression (137):
BTG2 SH3RF2 SCAND1 P2RY12 SPAG1 RPS28 MAGEE1 PGBD4 IL17RE OR2A7 ADM2 SEPTIN8 OSBPL7 MAFF ASB2 PRSS36 PRR22 MX1 GPRIN3 KCNIP3 B3GNT5 SETD6 KRABD5 AGBL5 CDC25C
PROM2 TMEM184A RRM2B PRSS22 TP53INP2 KCNIP2 TSC22D4 C1orf202 CPHXL2 NECTIN4 RPL24 IL1R1 FBXW11 DMP1 IFITM2 ANGPT1 LURAP1L SLC26A3 NIPSNAP3B CTRL MUC6 DUSP10 RHCG RSPO2 AGA-DT
C11orf16 BATF2 C11orf68 CMTM2 NEIL1 PSMG1 APOB GP1BA RAP1B SOWAHD KLK7 PHF2 DAPK2 CATIP TBC1D2B UQCR10 LAMP1 ACACA SUN2 PCDHA12 AKR1B1 ZNF516 STOML2 PTGDS HNRNPA1L2
ATOSB ZNF564 USP22 NDUFV2 PARP9 TNRC6A CIB1 RTEL1 ANAPC11 CNOT12 NINJ2 GBA1 STAR PI15 ATP6V1G2 TRDN CSRP1 PPARG ADGRD2 C7orf78 FAT2 JAGN1 LRRC39 RNF220 ENY2
RFXANK BCL10 AXL LY6G5B COL5A2 HCFC1R1 APOM NEDD4 ATP5F1D RABIF CCNG1 BANF1 NFU1 RALA LYSMD2 CDNF TEX264 GLA TMEM165 WNK4 SUSD1 DYNC1LI2 PCID2 CCND3 HNRNPDL
MAP3K13 PRRC2B TEN1 ZMYND11 VEZT GRB14 SAPCD2 RPRD1B TSPAN15 TSLIG2 PUSL1 RPAP2
